APOL2
Homo sapiens, Harmonizome dataset CM4AI KOLF21J CRISPRi Gene Perturbation Atlas

apolipoprotein L, 2. This gene is a member of the apolipoprotein L gene family. The encoded protein is found in the cytoplasm, where it may affect the movement of lipids or allow the binding of lipids to organelles. Two transcript variants encoding the same protein have been found for this gene. [provided by RefSeq, Jul 2008] (NCBI Entrez Gene Database, 23780)

Set type: gene perturbation
Association: gene-gene perturbation associations by differential expression of gene A following perturbation of gene B
Measurement: gene expression by RNA-seq

Increased expression (223):
ITGA8, PRSS38, ASIC4, SPDYC, OR2B6, WFDC8, KISS1, TRAF3IP3, SACK1A, TCEA3, TMIGD1, C2CD4D, HKDC1, ARMC12, GJB5, CASQ2, S100A5, VCX3B, VIT, MS4A13, PCDHB15, SLC6A18, IL5, ZNF575, CST11,
CYP26C1, CATSPER1, FCGR2B, OLAH, ACTL10, ARL5C, CLDN9, INHBB, LILRA4, PRL, TSSK4, LRG1, XCL1, SCNN1G, MFAP5, ADAD2, GUCY2F, TSSK2, EDEM3, GJA10, CLEC12A, DNAJC5B, SLC6A4, NPAP1, SDR9C7,
CABP4, MYBPC3, SGPP2, VSTM2L, OR5V1, CREB3L3, LOC124900192, SOFU1, DIPK2B, CBLIF, TBXT, PLAAT2, TLE7, SELP, OTOS, GARIN1A, CFAP206, OR1R1, CIMIP2A, SPATA31H1, CIMIP7, H2BK1, LOC124902436, MINDY4B, TEX46,
ZAR1, MCHR2, ROPN1L, NDP, HNF1A, LOC124901872, PGA5, FCMR, SAA2, CELA2A, XAGE2, PRDM7, GATA5, BEND2, CD300LF, PKD2L1, PDC, IQCF2, ASB2, MYPN, TSPAN8, CCR3, B3GNT8, ITGAD, PKDREJ,
HAVCR1, HPX, WFDC1, EMX2, SCML4, NOX3, BTNL9, NACA2, PCDHGB5, SMIM22, PLA2G4D, ROM1, GLT6D1, CBX8, CGB2, VMO1, GAS2L2, RIPK3, LGALS12, LHX9, SOSTDC1, LYZ, KLK12, HRCT1, CHI3L2,
LMOD3, EVPLL, PCDHGA4, TTC9B, CYP2J2, TGM5, ANXA8, PRR29, CD180, KCNK16, DBH, IRX1, GRIN2C, TLN1, TAS2R10, GPRC5A, LPA, ADAM20, AHSG, B3GNT6, ICAM2, THEMIS, SPRR2F, PGCKA1, TCEA2,
NALF2, CLPTM1L, SUN2, CFAP43, TSPOAP1, PLIN3, ZZZ3, DENND4C, ZNF687, SORCS1, ZNF471, HCFC1, CNGA4, PCM1, PLCB2, CYP4Z1, HS6ST3, LRFN5, KCTD5, OR52E4, MLH1, DPRX, CASKIN2, LYSET, ANKRD36,
TMEM126B, ACAP2, RABEP2, VSTM2A, CC2D2B, EGR2, CARD6, CHRNA10, EMCN, GNGT2, BUB1B, GABRR1, PLET1, OLIG1, EBF2, KLHDC8A, USP44, SRP19, CHIC2, JAGN1, GNGT1, SMOX, GPHRA, CSNK2A2, TIGAR,
FAM234A, IPO4, STAT5B, ANKUB1, IPMK, EVL, PPP6C, MB21D2, DGCR2, ALDH9A1, CAMKK1, ATP9A, SLC26A5, TOR1A, ABCG2, PTPN9, SMG6, TRMT1, GNG4, RAD23A, ADGRB2, SIK2, LAGE3

Decreased expression (117):
CCER2, ADPRHL1, ADCY4, GPR75, HRH1, OPRK1, SOX18, HAS1, BAAT, ZNF93, GUCY2D, DNAJC22, TMIGD2, MRC1, LOC105378220, ZNF804B, SLC31A2, FOXD1, PRB4, ANKRD53, TTC24, TM4SF19, CSF1R, AKR7A3, TBC1D3L,
DYNAP, CIITA, PAQR6, LATS2, SHD, RBIS, RP9, STRIP2, PHC2, GARIN2, CBARP, GSDMB, ATP13A2, ZNG1E, ARTN, PTPRU, ADAM10, PAPOLG, SLC17A9, KCTD20, F11, EQTN, RASD2, PRSS51, THG1L,
TTLL9, UNC93A, TTC29, FRAS1, ZNF639, MDP1, DGAT2, SSC5D, TUBB4A, DEGS2, CERCAM, ACSL6, BTBD17, CD86, JOSD2, CD101, NT5E, DUSP2, TCFL5, SASH1, ANXA7, MINPP1, THEMIS2, PPP5C, PCF11,
TDRP, NLK, NOXA1, FAM107A, MMD2, RAPGEF4, ERAP1, TEAD4, NCKAP1, FAM86B2, AMBRA1, IGSF8, SCLY, BORCS6, MYOCD, UQCRB, DHX34, RBM47, ZC3H18, ECSIT, PCDHA9, GINS1, COMMD3, VIPAS39, DOC2A,
LIMK1, DSTYK, RHBDL1, PM20D1, IL10RB, METTL27, ANGPTL1, PLCD3, TSC22D2, SPTAN1, GRIN2B, MPHOSPH6, KCNMB2, WDR53, CAMKK2, BPHL, SEZ6L2
